Organism: Mus musculus
Source: Enrichr library RummaGEO DrugPerturbations 2025
Set type: genes differentially expressed after treatment with a drug or compound
Resource: https://rummageo.com/

Up-regulated or higher (842):
Abce1, Abcg1, Ace, Ackr3, Ackr5, Acot9, Acp1, Acp5, Acsl4, Actb, Actg1, Actn1, Actn4, Actr2, Actr3, Adam10, Adam9, Adamts12, Adamts15, Adamts2, Adamts4, Adamts1, Adgre1, Adss1, Akr1a1,
Alox5ap, Angptl4, Anxa1, Anxa2, Anxa3, Anxa5, Ap1s2, Ap3m1, Apbb1ip, Apex1, Api5, Apobec1, Apoc2, Apoe, Aprt, Aqp1, Arcn1, Arf4, Arhgdia, Arhgdib, Arl1, Arl11, Arl6ip5, Armcx4, Arpc1b,
Arpc2, Arpc3, Arpc4, Arpc5, Asah1, Atp1a3, Atp6v0c, Atp6v0d2, Atp6v1a, Axl, B2m, B3gnt3, B4galt1, Bak1, Bgn, Bhlhe40, Bmp2k, Bmper, Brinp1, Brix1, Bst1, Btf3, Btg1, Bub1, Bzw1,
C1qa, C1qb, C1qc, C1qtnf6, C3ar1, C5ar1, Ca2, Cacna1d, Cald1, Calm1, Calm2, Calr, Calu, Capg, Capns1, Caprin1, Capza1, Capza2, Capzb, Carhsp1, Cavin3, Ccdc80, Ccl2, Ccn1, Ccn2,
Ccn4, Ccna2, Ccnb1, Ccng1, Ccr1, Ccr2, Cd151, Cd164, Cd200r1, Cd248, Cd276, Cd300lb, Cd302, Cd33, Cd34, Cd44, Cd52, Cd53, Cd63, Cd68, Cd81, Cd84, Cd93, Cdc42, Cdc42ep4,
Cdh11, Cdh5, Cdkn1a, Cdkn2b, Cemip, Cers6, Cfb, Cfh, Cfl1, Cfp, Ch25h, Chl1, Chsy3, Ckap4, Clcn5, Cldn4, Clec4d, Clec5a, Clec7a, Clic1, Clmp, Cln5, Clock, Clptm1, Cltc,
Clu, Cmklr1, Cmpk1, Cmtm3, Cndp2, Cnn2, Col12a1, Col15a1, Col18a1, Col1a2, Col3a1, Col4a1, Col4a2, Col5a1, Col5a2, Col6a1, Col6a2, Col6a3, Col8a1, Colec12, Colgalt1, Copb1, Copb2, Cops2, Coro1a,
Coro1c, Cotl1, Cox6a1, Cox7c, Cpxm1, Crip1, Crispld2, Crtap, Csf1, Csf1r, Csf2rb, Csrp1, Cstb, Ctnnb1, Ctps1, Ctsb, Ctsc, Ctsd, Ctsh, Ctsk, Ctsl, Ctss, Ctsz, Cxcl12, Cxcl13,
Cxcl14, Cxcl16, Cyba, Cybb, Cyfip1, Cyp7b1, Cystm1, Dab2, Dazap2, Dbn1, Dcakd, Dclk1, Ddah1, Ddb1, Ddias, Ddost, Ddx21, Ddx3x, Degs1, Dennd4a, Dio3, Disp2, Dpep2, Dpt, Dpysl3,
Dse, Dtx4, Dusp6, Ecm1, Ecscr, Eda2r, Ednra, Eef1a1, Efemp2, Efhd2, Egr2, Eif2s1, Eif3i, Eif4a1, Eif4g2, Eif5a, Elob, Emilin1, Emilin2, Emp1, Emp3, Enc1, Entpd1, Epha3, Ereg,
Erln, Esd, Esyt1, Ext1, F13a1, F2r, Fabp5, Fam110d, Fam111a, Fat1, Fau, Fbn1, Fcer1g, FCGR1A, Fcrl2, Fen1, Fermt3, Fgf2, Fgr, Fkbp10, Fn1, Fndc3b, Fpr1, Fscn1, Fst,
Fstl1, Fstl3, Fth1, FTL, Furin, Fxyd5, Fzd1, G6pdx, Galnt1, Gapdh, Gars1, Gas7, Gcnt2, Rgs16, Gdi2, Gja1, Gjb4, Gla, Glipr2, Glrx, Glud1, Gm2a, Gnai2, Gnb1, Gng11,
Gng12, Gnpnat1, Gns, Gpc4, Gpm6b, Gpnmb, Gpr176, Gprc5a, Gpx1, Gpx3, Grb10, Grn, Gspt1, Gusb, Gyg1, H1f0, H1f1, H1f2, H1f5, H2ac4, H2az1, H3-3A, H3c1, H3c13, H6pd,
Has2, Hbegf, Hdlbp, Hexa, Hexb, Heyl, Hif1a, Hmga1, Hmgn2, Hmox1, Hnrnpa1, Hnrnpab, Hnrnpf, Hnrnpk, Hsd11b1, Hsd17b12, Hsd17b7, Hspa5, Hspg2, Hvcn1, Icam1, Id2, IFI27L2, Ifi30, Ifih1,
Ifngr2, Igf1, Igf2r, Igfbp4, Igfbp7, Il1r1, Il1rn, Il2rg, Il33, Il4ra, Il6st, Ildr2, Inhba, Iqgap1, Isg15, Ism1, Itga5, Itgam, Itgav, Itgb1, Itgb2, Itgb5, Itgb6, Itm2a, Jak1,
Jpt2, Kcnk13, Kdelr2, Kdelr3, Mpp1, Kirrel1, Klhdc8a, Klhl6, Krt7, Lama1, Lamb1, Lamb3, Lamc1, Lamc2, Lamp1, Lamp2, Lamtor5, Laptm5, Lclat1, Lcn2, Leprot, Lgals1, Lgals3, Lgals3bp, Lgals9,
Lgalsl, Lgmn, Lhfpl2, Lims1, Lipa, Litaf, Lman1, Lmna, Lox, Loxl1, Lpcat3, Lpl, Lrg1, Lrp1, Lrp12, Lrpap1, Lrrc25, Lrrc59, Lrrc8c, Ltbp1, Ltbp3, Ly6e, Ly86, Ly9, Lyve1,
Mafb, Maged2, Malt1, Man2a1, Marchf1, Marcksl1, Mcam, Mcm3, Mcm4, Mdfic, Medag, Mest, Hgf, Mfap4, Mfge8, Mfsd1, Mgp, Mif, Mki67, Mmp10, Mmp12, Mmp13, Mmp14, Mmp19, Mmp2,
Mmp8, Mmrn1, Mrc1, Mrc2, Mrps18c, Ms4a4a, Ms4a7, Msn, Msr1, Msrb1, Psap, Mtnr1b, Mtpn, Myadm, Myd88, Myh9, Myo5a, Myof, Napsa, Natd1, Nckap1l, Ncoa4, Ndnf, Nedd9, Nek6,
Nfam1, Nid1, Ninj1, Myc, Npc2, Nrcam, Nrp2, Nsa2, Nt5e, Nucks1, Ola1, Olfml3, Osmr, Ost4, Ostn, Otulinl, P2ry6, P4hb, Pabpc1, Pappa, Pcdhgc3, Pcna, Pdgfra, Pdgfrb, Pdia3,
Pdia4, Pdlim1, Pdpn, Pdzrn3, Peak1, Pfn1, Pgam1, Pgd, Pgk1, Phlda1, Phlda3, Pi15, Picalm, Pik3cg, Pilra, Pkm, Pla1a, Pla2g7, Plac8, Plat, Plau, Plaur, Pld3, Pld4, Plek,
Plin2, Plp2, Pls3, Pmepa1, Podxl, Postn, Pou2af1, Ppa1, Ppia, Ppib, Ppic, Ppp1ca, Ppp1r14b, Ppp1r2, Prag1, Prcp, Prdx1, Prelid1, Pros1, Prpf40a, Cap1, Psat1, Psma1, Psma2, Psma4,
Psma6, Psmb1, Psmb3, Psmb4, Psmb6, Psmb7, Psmc1, Psmd14, Psmd2, Psmd8, Ptafr, Ptbp3, Ptger2, Ptges, Pgf, Ptk7, Ptpn1, Ptprc, Ptprj, Pxdn, Rab11a, Rab1a, Rab31, Rab32, Rab3il1,
Rab5a, Rab5c, Rab7, Rab8b, Rac1, Rack1, Rap1b, Rap2b, Rbm3, Rcan1, Rcn3, Rhoa, Rhoc, Rhog, Rhoj, Rnasek, Rnf149, Rpl10, Rpl10a, Rpl11, Rpl13, Rpl13a, Rpl15, Rpl18, Rpl19,
Rpl21, Rpl22l1, Rpl23, Rpl23a, Rpl24, Rpl26, Rpl27, Rpl27a, Rpl28, Rpl29, Rpl3, Rpl30, Rpl31, Rpl32, Rpl34, Rpl35a, Rpl36a, Rpl36al, Rpl37a, Rpl38, Rpl39, Rpl4, Rpl6, Rpl7, Rpl7a, Rpl8,
Rpl9, Rplp0, Rps10, Rps11, Rps13, Rps14, Rps15, Rps15a, Rps16, Rps17, Rps18, Rps19, Rps2, Rps20, Rps23, Rps24, Rps25, Rps26, Rps27a, Rps27l, Rps28, Rps29, Rps4x, Rps5, Rps6,
Rps6ka3, Rps7, Rps8, Rpsa, Rras2, Rtn4, Rtn4rl2, S100a10, S100a11, S100a4, S100a6, S1pr1, S1pr2, S1pr3, Cd36, Scarb1, Scn3b, Scnn1g, Scube1, Sdc3, Sdcbp, Sec13, Sec61a1, Sec61b, Selenof, Selenon,
Sell, Selp, Sema3a, Sema5a, Sema7a, Sla, Septin2, Septin7, Serinc3, Serpine1, Serpine2, Serping1, Serpinh1, Sf3b4, Sfrp1, Sgk1, Sgpl1, Spp1, Sh3bgrl, Sh3bgrl3, Sh3glb1, Sh3kbp1, Sh3pxd2b, Siglec1, Sirpa,
Slc11a1, Slc15a3, Slc18a1, Gda, Slc25a5, Slc29a3, Slc33a1, Slc37a2, Slc39a10, Slc39a14, Slc40a1, Slc6a14, Slc7a5, Slc7a8, Slco2a1, Slit2, Slpi, Smc2, Snai1, Snx1, Snx9, Socs3, Sp3, Sparc, Sparcl1,
Spi1, Spon1, Spon2, Spred1, Spry4, Srgn, Srm, Srpx2, Srxn1, Ssr2, Ssr3, St3gal1, Sting1, Stk17b, Stt3a, Sulf1, Surf4, Susd6, Svep1, Tacstd2, Tagln2, Taldo1, Tbx4, Tfec, Tfpi2,
Tgfb1, Tgfbi, Tgfbr2, Tgm1, Tgm2, Thbs1, Thbs4, Timp1, Tinagl1, Tln1, Tlr2, Tlr4, Tlr7, Tlr8, Tm9sf2, Tma7, Tmco1, Tmed10, Tmed2, Tmed3, Tmed7, Tmed9, Tmem106b, Tmem119, Tmem123,
Tmem156, Tmem167, Tmem176a, Tmem176b, Tmem184c, Tmem252, Tmem37, Tmem43, Tmsb10, Tmsb4x, Tmtc3, Tnc, Tnfaip2, Tnfrsf12a, Tnfrsf1a, Tnfrsf1b, Tnfsf18, Lcp1, Tpm4, Tpp1, Tpx2, Tram1, Trem1, Trem2, Trim16,
Trpt1, Tspan8, Ttyh2, Tuba1b, Tuba1c, Tubb2a, Tubb3, Tubb4a, Tubb6, Twf1, Txn1, Txndc5, Tyrobp, Uba1, Uck2, Ucp2, Ufm1, Ugcg, Ulbp1, Vcam1, Vcan, Vim, Vmp1, Vps35, Vstm4,
Vwf, Wdr1, Wls, Wnk1, Wnt7a, Ybx1, Yipf5, Ywhah, Ywhaq, Ywhaz, Zdhhc5, Zeb2, Zfp385a, Zfp703, Zmiz1

Down-regulated or lower (486):
Abcc8, Acacb, Acrbp, Acsl1, Acss1, Acvr2b, Adam22, Adam28, Adam33, Adamts10, Adcy5, Adgb, Adgrv1, Adh7, Adipoq, Adrb1, Agbl2, Ak7, Ak9, Akap8l, Alas1, Mak, Als2cl, Ankef1, Ankfn1,
Ankrd65, Anks1, Aox1, Appl2, Arhgdig, Arhgef19, Arhgef28, Arhgef38, Armc2, Armc3, Ascc2, Atp2b2, Atp2c2, Atp6v1b1, Atp6v1c2, Atp7b, Baiap3, Bbof1, Bbs9, Bcl7a, Bmpr1b, Bpifb1, Cables1, Cacnb1, Calcoco1,
Cant1, Caps2, Card10, Catip, Cbx7, Ccdc13, Ccdc146, Ccdc157, Ccdc17, Ccdc170, Ccdc180, Ccdc187, Ccdc191, Ccdc30, Ccdc33, Ccdc39, Ccdc57, Ccdc60, Ccdc78, Ccdc81, Ccdc88c, Ccser1, Cdc14a, Cdhr3, Celsr1,
Cep126, Cep70, Cfap100, Cfap157, Cfap206, Cfap221, Cfap251, Cfap263, Cfap43, Cfap44, Cfap45, Cfap46, Cfap47, Cfap54, Cfap57, Cfap58, Cfap61, Cfap65, Cfap69, Cfap70, Cfap74, Cfap91, Cfap92, Cfap96, Cfap97d2,
Chad, Ciart, Cimap1b, Clasrp, Clmn, Cnksr2, Cntfr, Col4a6, Colq, Cpt1b, Cracdl, Cracr2a, Cracr2b, Crocc, Crocc2, Cry2, Cspp1, Cuedc1, CYP2F1, Cyp2s1, Cys1, D130043K22Rik, Dalrd3, Dapk2, Daw1,
Dbp, Dcdc2a, Ddo, Deup1, Dhx16, Diras2, Dixdc1, Dlec1, Dmpk, Dnaaf1, Dnaaf11, Dnaaf3, Dnah1, Dnah10, Dnah11, Dnah12, Dnah2, Dnah3, Dnah5, Dnah6, Dnah9, Dnai1, Dnai3, Dnai4, Dnai7,
Dnaja4, Dnali1, Dock6, Dock9, Gpt, Drc1, Drc11, Drc12, Drc4, Drc7, Dync2h1, Dync2i1, Dzank1, Ect2l, Efcab12, Efcab6, Efhb, Elapor1, Elmod1, Enah, Endog, Eno4, Epb41l4b, Drc3, Eps8l1, Erich3,
Ern2, Espn, Esyt3, Faah, Fam131a, Fam13a, Fam149a, Fam161a, Fam184a, Fam193b, Fam227a, Fam3d, Fam47e, Fank1, Fbxo31, Fgfr3, Fhad1, Fhdc1, Flt3l, Fmo3, Foxj1, Frmpd2, Fsd2, Fut9, Gabbr1,
Gabre, Gabrp, Gfy, Gigyf1, Gmnc, Gp2, Gpr155, Gramd2a, Grb7, Grik5, Grip1, Grk3, Hdac11, Hdac6, Hdac7, Hhatl, Hmcn2, Hoatz, Hook2, Hspa4l, Hydin, Ift172, Ift54, Ift81, Iqce,
Iqub, Irx5, Itpka, Itprid1, Izumo4, Kank3, Kcna1, Kcnh3, Kcnk12, Kcnk2, KIAA2012, Kif21a, Kif27, Kif6, Kifc2, Klc1, Klhdc8b, Kmt5c, Kndc1, Krt5, Ky, Lca5, Ldlrad1, Leng8, Lgals12,
Lgr6, Lhb, Tbx1, Lpar3, Lrguk, Lrrc10b, Lrrc23, Lrrc36, Lrrc43, Lrrc45, Lrrc51, Lrrc56, Lrrc71, Lrrc74b, Lrriq1, Ltbp4, Luc7l3, Lypd2, Lypd6b, Lyzl4, Magix, Map4k2, Map7, Mapk12, Mapk15,
Mapk8ip3, Marchf4, Mcf2l, Mdh1b, Mecom, Megf6, Mgat3, Mib2, Mlxipl, Mmp15, Mns1, Morn1, Mtcl1, Mtus1, Mtus2, Muc5b, Muc6, Myb, Mycbpap, Mycl, Myh6, Myh7b, Mylk4, Myo1h, Myo5c,
Myom1, Myzap, Nav2, Nckap5, Nek10, Nek11, Nek5, Neurl4, Ngef, Nme9, Notch4, Nr1d1, Nr4a1, Nrbp2, Obscn, Odad1, Odad3, Odad4, Or6a2, Osbpl6, P2rx6, Pabpn1, Palmd, Pcare, Pclo,
Pcnt, Pcsk4, Pde4c, Pdia2, Per1, Per2, Per3, Pfkfb2, Phf1, Pigr, Pir, Pitpnm3, Pkn3, Plcg1, Plch2, Plekhd1, Plekhg5, Plin4, Plk5, Plxnb1, Pnisr, Ppil6, Ppip5k1, Ppp1r9a, Prickle4,
Prkcz, Prob1, Prodh, Prom1, Prpf40b, Prr18, Ptpn13, Ptpru, Rab36, Rac3, Rap1gap, Rarb, Rasgrp2, Rbm24, Rbpjl, Rfx2, Rgl3, Rgs11, Rgs22, Rgs9, Rilp, Rp1, Rpgrip1l, Rsph14, Rsph4a,
Rtkn2, Ryr2, Ryr3, Safb2, Saxo2, Scgb3a1, Scn5a, Sec14l3, Sec14l5, Serpina9, Sfi1, Sgip1, Shank2, Six1, Six4, Slc10a5, Slc16a11, Slc1a5, Slc23a2, Slc44a4, Slc4a3, Slc4a5, Slc5a8, Slc7a10, Smarca2,
Smco1, Sned1, Snrnp70, Snrpa, Sord, Sox21, Sox6, Spag16, Spag17, Spag6, Spata17, Spata18, Spata6l, Spef2, Sptb, Sptbn5, Srcin1, Srsf5, Stk33, Stk36, Strbp, Syne1, Syne2, Syngap1, Synm,
Tacc2, Tacr1, Tbc1d30, Tcap, Tcp11, Tef, Tekt4, Tff2, Thbs3, Tle2, Tmem121b, Tmem212, Tmem232, Tmod1, Tnfrsf25, Tnnc1, Tnni3, Tnxb, Togaram2, Tppp3, Trp73, Trpm4, Tsga10, Tsnaxip1, Tspoap1,
Ttc12, Ttc16, Ttc21a, Ttc29, Ttc34, Ttc39a, Ttc6, Ttll10, Ttll3, Ttll6, Ttn, Tymp, Ubxn11, Ulk4, Unc79, Upp2, Ushbp1, Usp2, Vegfa, Vpreb3, Vwa3a, Vwa3b, Wdr27, Wdr31, Wdr49,
Wdr72, Wdr93, Zbbx, Zbtb16, Zdhhc1, Zfp467, Zfp579, Zfr2, Zgpat, Zmynd10

Set: GSE154074 1 V 4 BLEOMYCIN MOUSE
Study: GSE154074
